TIMELESS
Homo sapiens, Harmonizome dataset CM4AI KOLF21J CRISPRi Gene Perturbation Atlas

timeless circadian clock. The protein encoded by this gene is highly conserved and is involved in cell survival after damage or stress, increase in DNA polymerase epsilon activity, maintenance of telomere length, and epithelial cell morphogenesis. The encoded protein also plays a role in the circadian rhythm autoregulatory loop, interacting with the PERIOD genes (PER1, PER2, and PER3) and others to downregulate activation of PER1 by CLOCK/ARNTL. Changes in this gene or its expression may promote prostate cancer, lung cancer, breast cancer, and mental disorders. [provided by RefSeq, Feb 2014] (NCBI Entrez Gene Database, 8914)

Set type: gene perturbation
Association: gene-gene perturbation associations by differential expression of gene A following perturbation of gene B
Measurement: gene expression by RNA-seq

Increased expression (411):
CENPL, RIOX1, CAPN12, ZDHHC16, PRTFDC1, PDE6B, ZNF681, IQCJ, RABL2B, ZNF449, PROS1, RBBP9, MESP1, LRRC45, DACT1, NEURL4, YAF2, MED18, DMWD, UNC5CL, TEK, MESP2, PARVG, NRL, VEGFA,
SWSAP1, ARHGAP9, ACADS, TMEM240, TOR1B, C5orf63, ABCA5, MTUS2, ZNF599, MYO18B, MYO15B, DPF1, FBF1, TMSB15B, PCNX3, SLC26A5, ASAH2B, BTN1A1, RIN2, SPATA12, ARV1, MAPRE3, ASNSD1, ZNF740, CTXND1,
MSH4, NAT1, CISD3, IL32, LYPD1, HRAS, RAG2, ALAD, EEF1A2, ZNF671, RBKS, SCFD1, FBXL14, GPR157, LMLN, SMAP2, STRADA, RANBP2, NELFE, EXD2, STEEP1, CYP4V2, NT5C2, IFI27L1, DEF6,
ZNF638, NXNL2, ASMTL, NFE2L1, MIB1, BBX, N4BP2L2, TNFRSF10A, CITED1, MACF1, RASA2, ZNF512, PLCH1, WNK2, ETNK2, DUSP22, RASA1, GUCA1A, ZNF184, RFPL2, TGFB3, MYCT1, NAGS, TNFSF10, SFXN3,
HPGD, RGS7BP, CACNB1, ZNF747, ZNF554, ENAH, ADAMTSL2, CA7, SLC6A3, LIPT2, GPR162, SACK1G, BRINP3, CD19, CABP4, DDIT4L, VSTM2B, ZNF469, PDLIM2, PTAFR, GABBR2, CASP4, TBX15, GSTM3, SIRPB2,
VDR, ZBTB42, WDTC1, DDR2, SLC15A1, LBP, CROCC, SPOCD1, ASB14, KHNYN, C1orf116, CRLS1, CHGB, SSMEM1, TCL1A, TRIL, BMP8B, PPP1R10, LIPT2-AS1, ASPNAT, TRIM39, PPP1R17, NBPF10, ZNF600, TMEM260,
F8, LAMA3, PXDC1, ASIC4, GPR139, ADPRH, CCR5AS, BARX1, CACNG2, RASAL1, TOM1, SPRR2F, BCAN, CNNM1, ZNG1C, CRIPTO3, HNRNPA1L3, H4C9, SCAND3, TAFA3, CFAP77, PHETA1, TSPOAP1, GPAT3, MINDY1,
RIPOR1, NHLH2, HPS6, FKBP2, RIPK4, PNLIPRP1, TMEM183A, SEMA3B, SMIM10L2A, C1orf216, FAM3B, GUCA1B, KLHL34, CRYZ, HDHD3, PIGN, TMEM145, FLT3, IPO13, HMGCLL1, PLEKHG6, ELF4, GTF2IRD2B, MALL, ZC3H11A,
ACP5, SPDYE6, E2F2, CTBS, IAPP, RPH3AL, SUPT3H, HAP1, TMEM234, FAM78A, ZSWIM3, TRIM68, COX6B2, CCDC13, TLE6, ZFP28, PTPRH, CCDC81, SLC35D3, ZNF432, COX7A1, TNFRSF13C, SHISA7, TMEFF2, EVA1A,
AQP4, AQP5, AQP3, KCNS1, LYG2, CYP27C1, RAD51AP2, AUTS2, SMIM24, RNFT1, TBXA2R, HSD17B8, HSD17B1, SH2D4A, LAIR1, WFDC3, RTBDN, FHDC1, CST6, ATP2C2, MRPL49, NGF, KEL, STAB2, CCDC88B,
NFATC2IP, CYP46A1, PKLR, APOB, REC8, ACOX2, GP5, EXTL2, AP4B1, ZC3H10, GRIN1, PAMR1, IGFBP7, GNA15, CMTM2, SYPL2, KCTD16, KCTD19, NYX, CFAP126, PAH, SEL1L2, GNMT, ZNF497, HGSNAT,
BCL3, GLT8D2, CCDC170, CCDC172, PSMB9, PLA2G5, DENND2D, C2orf81, ARHGAP40, MEIS1, PEX11G, GATAD1, ABCB1, RNF128, GRIN3B, PVR, VWA1, RUMY3, APBB1IP, C2CD4B, VSTM4, IGSF6, AMN, PYGO1, TPTE2,
KLHDC8A, USP12, USP18, IFFO1, EIF5AL1, ANKRD50, KIF3B, LCN10, PLXNA3, PODNL1, CYP7A1, SLC22A9, SLC22A3, ZNF804B, FIBCD1, ANKRD42, NDUFB5, EXOC8, TSHR, HRC, DHTKD1, FAT4, PLCE1, KAT2B, LDHC,
EYA2, IKZF3, LEFTY2, GLRA3, OXCT2, FAM89A, MEIKIN, SMC1B, ATP8B4, PCGF1, ZNF343, AHSG, IDUA, SLC44A4, RASSF2, LGALS8, BEGAIN, OVCH1, RDH16, PITX3, OR2H2, POU3F3, NATD1, SLC5A5, COL12A1,
KCTD11, TBXAS1, METTL24, TLCD2, SAP25, ZNF311, COMTD1, PTPN1, PIK3R5, PIK3C2G, PAQR7, MMACHC, C16orf54, MMADHC, CORIN, ADAM20, MAPK15, WDFY3, ENDOD1, CCDC160, FBLL1, EPPK1, GPC5, POGK, MARCHF8,
DTNA, TEAD3, DDX55, EIF4ENIF1, GRPEL1, PIGX, ITGA2B, EMC8, POLM, KIF24, KLHL9, ANK3, DZIP1L, SNAP91, BICC1, PLCB2, NEMP2, CHRM2, DTX4, SYS1, DARS2, BMPR1B, C10orf95, CC2D1B, SLC4A5,
MSS51, SHB, CPNE9, FAM131A, ZFP30, ETV1, UPF1, DZIP1, COP1, MYL6, ATF7IP2

Decreased expression (260):
IKZF4, NAP1L2, MRPL35, SERAC1, MAP1LC3A, FAM76B, PDCD2L, SAP30BP, SCYL1, PSRC1, KIAA2013, EVC, NBN, SIRT3, NFIL3, H4C8, MKS1, COG2, SLC16A4, ZMAT5, SYNC, TMEM150A, AMMECR1, PISD, PIP4K2B,
RGS5, SLC66A2, RANBP6, ORAI1, PPP1R2, PIGM, DEGS1, TSFM, GNL3L, MRPS22, GPX8, RPS4X, TMEM60, PLGRKT, SMNDC1, PYCR1, KMT2E, PRKACB, NDUFB2, RPL39, CYLD, ORMDL2, LGALSL, CCDC136, METTL22,
TCTN3, UBE2M, GATD3, H2AC20, OGFOD3, SLC30A6, PHKB, TRAM1, ZSWIM4, DNTTIP1, C9orf72, ARMCX4, NUDT19, RTN4R, RPL30, RNF6, RNF31, ZBTB24, IGDCC4, ZNF692, GUCY2C, SPPL2B, SNAP29, LEMD1, ZNF157,
LRRC37A, PER2, PLAAT5, ERLEC1, ST3GAL4, BAK1, PSMC3IP, ZNF250, PIK3AP1, FAM162B, MMGT1, CUL9, HSPA8, TMEM196, RIMOC1, PTGR3, CAVIN4, FHIP2B, ABITRAM, TMEM94, MMUT, FZR1, SDR39U1, CLIP3, SLC25A14,
IKBKE, DEDD, SPSB4, SYDE1, LMAN2L, PZP, KPTN, FAM3A, ARHGAP33, SH2D2A, BNIP1, PUSL1, PITPNM2, PLAUR, SOX3, AKT1S1, ALDH4A1, MED25, CARD10, SMN1, DNALI1, SHARPIN, TSLIG3C, ANKAR, ZC3H14,
GAL3ST3, TMEM109, TMCC2, TFAP2C, HYLS1, ACADVL, USP19, KCNC1, CNRIP1, ZNF674, ERCC6, STT3B, COL9A3, HSD17B14, NFATC2, TIPE1, ALKBH7, ZNF142, DDRGK1, HSD17B7, CDH13, AP5Z1, SCRN2, ERMAP, PCYT2,
DNASE1L1, RCE1, IGSF9, GPC4, DNAH9, ZNF114, ACSS2, TMBIM6, TP53I3, SLC25A22, TBL3, KAT2A, DLGAP3, UPK1A, FBRS, LTBR, ART5, LXN, ITGA2, EPHB6, GABRG2, ANGEL1, INMT, MAN2B1, TTPAL,
SPATA18, PIK3R2, SHANK3, SZT2, SPHK2, NPY1R, MOCS1, USE1, TMEM9B, TMEM53, EIF4A1, SNRPA, NT5DC1, RPL29, RPL27, SLC25A19, GTF2H4, UGDH, ATP5PO, EEF1AKMT1, ELP6, IQGAP2, HS6ST1, TGS1, SMARCA2,
POU5F1B, USP10, TVP23A, LRFN4, PNKP, RCC2, JUND, ADAMTS13, PCDH1, LRCH3, CLCN5, TRDMT1, LCOR, FZD7, TMX2, SEC11A, BOD1, PFDN1, TUBD1, RAD21, SRSF5, SNRPB, PRPS2, CFL1, ESD,
TIGD5, RBX1, UBQLN4, IDH2, UBE2Q1, CEP78, MRPL27, CNIH1, LSM3, EDF1, FAM133B, ZNF732, CCNG2, KYAT3, SNRPG, HCFC1, SMIM19, CWC22, TMEM39A, HDAC7, ZIC3, SFT2D3, AP5M1, LLPH, LZIC,
RPSA2, HERC2, RAB4B, DTD2, PCYOX1, MORN4, UTP6, PHB1, NDUFS6, MT1G
